# Beta-Estradiol-150 mg/kg in Corn Oil-Rat-Liver-0.25d

Organism: Rattus norvegicus
Source: Enrichr library DrugMatrix
Set type: genes differentially expressed in rat or human cells and tissues after a compound
Resource: https://ntp.niehs.nih.gov/drugmatrix/

Up-regulated or higher (369):
Acaa1b, Ces1c, Rps19, Eef2, LOC100912041, Arl1, Cdo1, Usp3, Uso1, Bsg, Fth1, Bcas2, Tbca, Txndc12, Bola1, Mbl1, Unc5a, Slc5a1, Psma4, Ppp2r1b, Insig2, Rraga, Tsku, Creg1, Sccpdh,
Psmc4, Copz2, Slpi, Adgre5, Ywhah, Nedd8, Nipsnap1, Atp6v1c1, Dctpp1, Atp6v1h, Rps15, Mal2, Mrps7, Eif4a1, Khk, Serpina3n, Cyp2c6, Txn1, Hal, Pfdn1, Polg2, Rtl8a, Inmt, Atp5mc2, Atp6v0b,
Agxt2, Chac1, Ak3, Rheb, Pitpnb, Tmem205, Npm1, Sparc, Cisd1, Pnp, Gadd45gip1, Rnf139, Cib1, Immt, Igfbp2, ARD1, Mat1a, Ran, Timm13, Alb, C5h1orf210, Plau, Rps6, Eif2s1, Dhrs1,
Ephx1, Psmg1, Mgat2, Rpl39, Nr0b2, Slc17a5, Agt, Tcp1, Serpina3m, Cited4, Rab11a, Cc2d1b, Tmem50a, Abhd14b, Ppp1cc, Srm, Psme1, Selenop, Tubb4b, Herpud1, Apoa1, Dpys, RGD1563521, Tmed7, Akr7a3,
Fem1b, Armc10, Hpn, Abcc6, Retsat, Dynll1, C9, Iah1, Polr2c, Bola3, Rpsa, Pnpla2, Arf5, Ostf1, RT1-Da, Ncln, Ier2, Tpm4, Pdk1, Fam98a, Lurap1l, Arrdc2, Cd302, Swi5, Isyna1,
Sds, Psmd6, Slc25a20, Puf60, Hp, Hikeshi, Lamtor1, Ptgr1, Acta2, Enpp2, Acad8, Srsf5, Mbd3, Pkdcc, C18h18orf32, Akr1c14, Jagn1, P4hb, Ppa1, Slc25a3, Kansl2, Gtf2b, Zfp354a, Nsa2, Mrps25,
Rpl21, Pdrg1, Sdf2l1, Pcsk6, Ube2z, Use1, LOC679725, Hao2, Ldlr, Grpel1, Gdi2, Nit1, Tmem256, Tmem126a, Rpl10a, Psmb7, Lamp1, Hsd17b2, Suclg1, Dnajc15, Naxd, Nudt4, Pole4, Tmem147, Mrfap1,
Hrg, Usp5, Rack1, Selenow, Rbp1, Hspa8, Kansl1l, Pgam1, Fkbp11, Eef1e1, Mgmt, Rpl12, Mrpl17, Tpsb2, Cog2, Polr2i, Tmed2, Bri3, Mgst1, Kat2b, C1h11orf58, Akr1a1, Gemin6, Rpl32, Pfdn5,
Farsb, Glyatl2, Asgr2, Copb2, Atp5pb, Abcb6, Adprs, Mrps16, Atp5f1d, Eef1b2, Btf3, Ovca2, Sars1, Prodh2, Hprt1, Gstm1, Gsta3, Slc37a4, Sptbn1, Erp29, C4bpa, Prdx1, Baat, Adora1, Mrpl28, Pgrmc1,
Eif2s2, Hmgcr, Vps29, Pemt, Pfkfb1, Amacr, Clpp, Tardbp, Tmpo, Psmb3, Adh1c, Ppp1ca, Wdr12, Rpl18, Psma1, Tat, Nedd4, Sec22b, Eif4e2, Ddx1, Pdia4, Ugt2b15, Ipo7, Ubl4a, RGD1561181,
Coa5, Prps1, Eif3g, Timm17a, Net1, Hspe1, Nudt21, Pgls, Rpl6, Rps3a, Samm50, Hoga1, Rab3ip, Degs1, Scoc, Osbpl9, Akr1d1, Mrps24, Rps11, Txndc15, Fkbp1a, Psmd12, Plekhf1, Gsta2, Acsl4,
Dio1, Slc27a2, Fmo1, Gnb1, Tor1a, Uox, Htra1, Pck1, Apoe, Psma6, Tarbp2, Serpind1, Ca3, Nubp1, Bzw1, Psmd4, Cd14, Trappc6a, Cbs, Acp3, Timm8a1, Psmd3, Uckl1, Gstp1, Plrg1,
Csde1, Guk1, Trim28, Cox19, Naxe, Igfbp3, Acadl, Cbr4, Trir, Ccdc126, Gdf15, Psmd13, Msrb1, Lcat, Clec4f, Hspb8, Cox7a2l, Gars1, Sult1b1, Atp5po, Rps17, Eif5, Slc40a1, Orm1, Rexo2,
Mtch2, Ube2b, Gar1, Cyp2c22, Mst1, Cdc42, Fbl, Psmb10, Prdx4, Cyb5a, Ndufb8, Dus1l, Npc2, Prdx2, Cavin3, Tmem41a, Rpl10, Tmem223, Klkb1, Gda, Prph, Shmt2, Sar1b, Babam2, Nptxr,
Rps10, Cycs, Mat2b, Cops9, Pawr, Acadvl, P4ha2, Tnfrsf9, Haao, Taldo1, Tmem14c, Nsun2, Mrpl9, Ctss, Tst, Mrpl16, Ubqln1, Serp1

Down-regulated or lower (231):
Aadac, Aadat, Acaa2, Acat1, Acly, Acox2, Acsl1, Acss2, Adhfe1, Adora3, Auh, Ahcy, Akap4, Aldh3a2, Aldh6a1, Ang, Ankrd13c, Ankrd46, Apcs, Apoa2, Apoa5, Apoc1, Arf4, Arhgef19, As3mt,
Asgr1, Aspg, Atp5f1a, Atp5f1c, Atp5mc3, Bcap31, Bkgd, C13h1orf115, C2, C3, C4bpb, Carhsp1, Ccl6, Cd74, Cdc50a, Cdh1, Cdv3l1, Cfi, Chmp5, Chpt1, Clpx, Clta, Comt, Cp, Cr1l,
Crot, Cxcl12, Cxxc5, Cyp1a2, Cyp2c11, Cyp2e1, Cyp2f4, Cyp3a18, Cyp3a23-3a1, Cyp4f6, Cyp51, Cyp7a1, Ddc, Decr1, Dgat2, Dhrs3, Dhtkd1, Dnpep, Ece1, Echdc2, Eci3, Ehhadh, Enpp3, Esd, Etfb,
Ethe1, F10, Fabp1, Fabp7, Fads1, Fads2, Fahd2a, Fbxo9, Fetub, Furin, G0s2, G6pc1, Gamt, Gbe1, Gc, Gchfr, Gckr, Glod5, Glul, Gnmt, Grhpr, Gucy1b2, Hadh, Hibadh, Hmga2,
Hmgcs1, Hnrnpk, Hnrnpm, Hsd17b6, HSD3B, Hspa5, Ibsp, Icam1, Idi1, Inhbe, Isca2, Itih3, Itih4, Kank1, Kcna2, Kmo, Lamtor2, Ldha, Ldhal1, Lipc, LOC120101643, LOC120102456, Lrp1, Ltap1, Lypla2,
Maob, Map2k5, Mdh2, Mgat4b, Mif, Mrpl18, Msmo1, Mxd4, Ndfip1, Ndufa3, Ndufs2, Nfib, Ninj1, Nipsnap3a, Nlgn2, Nme2, Nme3, Nr1h4, Nrep, Nsdhl, Oaf, Os9, Otc, Pabir1, Pacc1,
Pah, Park7, Pcbp1, Pecr, Perp, Pex13, Pgcka1, Pgrmc2, Pigr, Plbd2, Polr2f, Pon2, Popdc2, Pts, Pxmp2, Pyroxd2, Rab5if, Rarres2, Rbbp7, Rbis, Rcbtb2, Rfc1, RGD1565157, RGD1565889, Rida,
Rnase4, Rnf130, Rnls, Rpl23, Rps8, Rrp7a, Scarb1, Sdf4, Sdhd, Selenof, Serpina10, Serpina3c, Sert1, Sft2d1, Shfl, Slc10a1, Slc19a2, Slc25a25, Slco2b1, Smad5, Smim14, Smpd1, Snx5, Son, Spp2,
Srd5a1, Stac3, Stard10, Stt3b, Sult1a1, SULT1C1, Sult1e1, Sult2a1, Sypl1, Tgoln2, Tmed9, Tmem150a, Tmem176a, Tmem183a, Tpt1, Tram1, Tsc22d1, Tsen34, Tspan31, Ube2j2, Ubl3, Upb1, Uqcrc2, Vdac3, Vegfa,
Vmp1, Vps51, Vtn, Wbp1l, Zfand6, Zfp36l1
